Gene set: CPC013 A375 6H-BRD-K50140147-10.0
Species: Homo sapiens
Database: Enrichr library LINCS L1000 Chem Pert
Set type: genes differentially expressed after treatment with a drug or compound
Resource: https://clue.io/

Up-regulated or higher (131):
- IDH3A (isocitrate dehydrogenase (NAD(+)) 3 catalytic subunit alpha)
- YIF1B (Yip1 interacting factor homolog B, membrane trafficking protein)
- CYP2E1 (cytochrome P450 family 2 subfamily E member 1)
- BCKDK (branched chain keto acid dehydrogenase kinase)
- CERS4 (ceramide synthase 4)
- RBM6 (RNA binding motif protein 6)
- INPP5D (inositol polyphosphate-5-phosphatase D)
- CAB39 (calcium binding protein 39)
- IMPDH1 (inosine monophosphate dehydrogenase 1)
- VARS1 (valyl-tRNA synthetase 1)
- CALD1 (caldesmon 1)
- BTF3P11 (basic transcription factor 3 pseudogene 11)
- ODR4 (odr-4 GPCR localization factor homolog)
- ANKRD12 (ankyrin repeat domain 12)
- CDC14B (cell division cycle 14B)
- CLN3 (CLN3 lysosomal/endosomal transmembrane protein, battenin)
- IL13RA1 (interleukin 13 receptor subunit alpha 1)
- NPRL3 (NPR3 like, GATOR1 complex subunit)
- CASKIN2 (CASK interacting protein 2)
- NR0B1 (nuclear receptor subfamily 0 group B member 1)
- KCNJ9 (potassium inwardly rectifying channel subfamily J member 9)
- AGO2 (argonaute RISC catalytic component 2)
- KDM6A (lysine demethylase 6A)
- ADRB3 (adrenoceptor beta 3)
- PSMD10 (proteasome 26S subunit, non-ATPase 10)
- GTF2H2B (general transcription factor IIH subunit 2B (pseudogene))
- P2RY14 (purinergic receptor P2Y14)
- P2RY2 (purinergic receptor P2Y2)
- KIF5C (kinesin family member 5C)
- ASPA (aspartoacylase)
- LHCGR (luteinizing hormone/choriogonadotropin receptor)
- KLK2 (kallikrein related peptidase 2)
- HFE (homeostatic iron regulator)
- KIAA0894
- ADCY2 (adenylate cyclase 2)
- HUS1 (HUS1 checkpoint clamp component)
- PRAF2 (PRA1 domain family member 2)
- PRPF18 (pre-mRNA processing factor 18)
- MEAK7 (MTOR associated protein MEAK7)
- PPP1R3A (protein phosphatase 1 regulatory subunit 3A)
- ERG28 (ergosterol biosynthesis 28 homolog)
- PLPBP (pyridoxal phosphate binding protein)
- DTNA (dystrobrevin alpha)
- IRX5 (iroquois homeobox 5)
- RAD50 (RAD50 double strand break repair protein)
- KIR2DL2 (killer cell immunoglobulin like receptor, two Ig domains and long cytoplasmic tail 2)
- DENR (density regulated re-initiation and release factor)
- CACYBP (calcyclin binding protein)
- ISG20 (interferon stimulated exonuclease gene 20)
- LSM14A (LSM14A mRNA processing body assembly factor)
- NPM3 (nucleophosmin/nucleoplasmin 3)
- NOL3 (nucleolar protein 3)
- POU5F1P4 (POU class 5 homeobox 1 pseudogene 4)
- NTS (neurotensin)
- CDH6 (cadherin 6)
- PLSCR3 (phospholipid scramblase 3)
- ATP2A3 (ATPase sarcoplasmic/endoplasmic reticulum Ca2+ transporting 3)
- API5 (apoptosis inhibitor 5)
- NCKAP1 (NCK associated protein 1)
- DEFB1 (defensin beta 1)
- NABP1 (nucleic acid binding protein 1)
- ARFGAP1 (ARF GTPase activating protein 1)
- P4HA2 (prolyl 4-hydroxylase subunit alpha 2)
- CLPX (caseinolytic mitochondrial matrix peptidase chaperone subunit X)
- ARID4B (AT-rich interaction domain 4B)
- ASMT (acetylserotonin O-methyltransferase)
- CTF1 (cardiotrophin 1)
- HUNK (hormonally up-regulated Neu-associated kinase)
- BCL10 (BCL10 immune signaling adaptor)
- HPRT1 (hypoxanthine phosphoribosyltransferase 1)
- GGCX (gamma-glutamyl carboxylase)
- PTMA (prothymosin alpha)
- ARL2BP (ARF like GTPase 2 binding protein)
- DENND5B (DENN domain containing 5B)
- NOTCH1 (notch receptor 1)
- RELB (RELB proto-oncogene, NF-kB subunit)
- RAB11B (RAB11B, member RAS oncogene family)
- CHRNG (cholinergic receptor nicotinic gamma subunit)
- ALOX5AP (arachidonate 5-lipoxygenase activating protein)
- ABCC8 (ATP binding cassette subfamily C member 8)
- EHD2 (EH domain containing 2)
- CDC45 (cell division cycle 45)
- KDELR3 (KDEL endoplasmic reticulum protein retention receptor 3)
- ATP2B3 (ATPase plasma membrane Ca2+ transporting 3)
- JAG2 (jagged canonical Notch ligand 2)
- COX7A2 (cytochrome c oxidase subunit 7A2)
- WASHC3 (WASH complex subunit 3)
- GZMH (granzyme H)
- PLEKHH3 (pleckstrin homology, MyTH4 and FERM domain containing H3)
- NUP98 (nucleoporin 98 and 96 precursor)
- CBX4 (chromobox 4)
- HNRNPL (heterogeneous nuclear ribonucleoprotein L)
- TLCD3A (TLC domain containing 3A)
- ANKRD2 (ankyrin repeat domain 2)
- DECR2 (2,4-dienoyl-CoA reductase 2)
- CYP51A1 (cytochrome P450 family 51 subfamily A member 1)
- TCF3 (transcription factor 3)
- SOS2 (SOS Ras/Rho guanine nucleotide exchange factor 2)
- IGHM (immunoglobulin heavy constant mu)
- ITCH (itchy E3 ubiquitin protein ligase)
- AASS (aminoadipate-semialdehyde synthase)
- KRT33A (keratin 33A)
- HAVCR1 (hepatitis A virus cellular receptor 1)
- ARHGAP35 (Rho GTPase activating protein 35)
- NR4A3 (nuclear receptor subfamily 4 group A member 3)
- PTPRF (protein tyrosine phosphatase receptor type F)
- PRPF40A (pre-mRNA processing factor 40A)
- GREM1 (gremlin 1, DAN family BMP antagonist)
- CCDC144A (coiled-coil domain containing 144A)
- AKR1C3 (aldo-keto reductase family 1 member C3)
- DNAJC24 (DnaJ heat shock protein family (Hsp40) member C24)
- ERG (ETS transcription factor ERG)
- CDK16 (cyclin dependent kinase 16)
- EI24 (EI24 autophagy associated transmembrane protein)
- CYFIP1 (cytoplasmic FMR1 interacting protein 1)
- TAX1BP1 (Tax1 binding protein 1)
- HESX1 (HESX homeobox 1)
- MARS1 (methionyl-tRNA synthetase 1)
- KLK10 (kallikrein related peptidase 10)
- PGGHG (protein-glucosylgalactosylhydroxylysine glucosidase)
- NPM1 (nucleophosmin 1)
- CCND2 (cyclin D2)
- NR0B2 (nuclear receptor subfamily 0 group B member 2)
- ARID3B (AT-rich interaction domain 3B)
- KAT8 (lysine acetyltransferase 8)
- RBCK1 (RANBP2-type and C3HC4-type zinc finger containing 1)
- CSHL1 (chorionic somatomammotropin hormone like 1)
- ZNF10 (zinc finger protein 10)
- THAP1 (THAP domain containing 1)
- FOSL2 (FOS like 2, AP-1 transcription factor subunit)
- AGRN (agrin)

Down-regulated or lower (93):
ABCD1 ABHD2 ACSBG1 ADCY2 AKT1 AP1M2 APP ARFIP2 ARHGAP25 ARID1A ARNT2 ASAP2 ASGR2 ASMTL ATF7IP C14orf93 C2 CA4 CALU CAMK2B CAPN10 CARMIL1 CASK CASP2 CCL18
CCL5 CCNF CCR9 CD2BP2 CDC27 CDKN2D CIB2 CNOT4 COL11A2 COL18A1 COPZ2 CPNE6 CPS1-IT1 CSTF1 CTAGE1 DAG1 DDX3X DGCR11 DHRS2 DSCC1 DSG2 DTX2 EHMT1 EIF2B3 ELAVL4
EMP1 EXO5 FAM224A GARRE1 GLP2R H2BC8 H3C11 H3C8 HCN2 HDAC6 HLA-DMA HNRNPF HOMER2 HOXA10 HSPH1 IGHM IL21R IL6ST KCNK5 LILRB3 LINC01565 LRRC15 MELK NOX4 NRAS
NUMA1 NUP62 OXSM PLSCR1 POP4 PTPN1 RUVBL1 SH3BP5 SMC4 TRAM2 VAT1 ZNF586 ZNF783 ZNF79 ZNF91 ZNHIT2 ZNHIT3 ZNHIT6
